# AEE-788

Organism: Homo sapiens
Source: Enrichr library LINCS L1000 Chem Pert Consensus Sigs
Set type: genes differentially expressed after treatment with a drug or compound
Resource: https://maayanlab.cloud/sigcom-lincs/#/Download

Up-regulated or higher (248):
ABHD4, ABLIM1, ACO1, ACOT9, ACOX3, ACTG2, ADA2, ADCY2, ADD3, AHCYL1, AHSP, AKR1B1, AKR1C3, ALDH1A1, ALDH2, ALDH3A1, ALDH3B1, ALDH6A1, ANXA1, ANXA7, AP1S2, ARMCX3, ATF3, B4GALT5, BASP1,
BCL2A1, BCL6, BHLHE41, BIN1, BIRC2, BIRC3, BLVRB, BTG1, C3, CAMK2G, CAPN6, CASP2, CCL5, CD48, CD86, CDH3, CDKN1C, CEBPB, CETN2, CFD, CHAC1, CHIC2, CHMP1B, CLCA2, CLCN3,
CLTC, CLU, CMPK1, CNN1, COG5, COL14A1, COL4A5, CPD, CPOX, CSGALNACT1, CST3, CSTA, CTSS, CXCL5, CYBB, CYP1A1, CYP1B1, DAZAP2, DENND4C, DES, DHRS7, DIO2, DIXDC1, DLD, DNAJC10,
E2F2, EAPP, EDEM3, EIF2S3, ELOVL5, EPHB2, F3, FAXDC2, FBXL7, FOXC1, FTH1, GABARAPL1, GABARAPL2, GABRP, GALC, GALNT6, GALNT7, GATM, GCLM, GEM, GLRX, GMPR, GSTP1, GULP1, HAT1,
HLA-DRA, HMGCS2, IDE, IDH1, IGFBP6, IL15, IRF6, IRS2, ITK, ITPR1, JUN, KCNJ16, KIAA0513, KLF4, KRCC1, KRT14, KRT5, KRT81, KYNU, LARP6, LCP1, LGALS1, LGALS3, LIPG, LMOD1,
LRRN3, LTBP1, LTF, LYST, MAN1C1, MAN2B1, MAP1LC3B, MATN2, MCUR1, ME1, MEOX1, MKNK2, MLLT11, MMP7, MNAT1, MS4A1, MSMB, MSRB2, MT1F, MUC5AC, MXI1, MYCL, MYLK, NCF2, NCOA1,
NEBL, NFATC3, NINJ1, NKX3-1, NMI, NPC1, NQO1, NQO2, NTRK2, NUDT9, OPTN, OSR2, PAN2, PDE4B, PDGFRL, PDZK1IP1, PHYH, PI3, PIP, PIP5K1B, PIR, PLBD1, POPDC3, PPM1H, PPOX,
PRDX1, PSAP, PSMD5, PTN, QDPR, R3HDM2, RAB9A, RASGRP1, RASSF2, RBP1, RRAGD, RTN3, S100A12, S100A7, S100A9, SALL1, SAT1, SCPEP1, SCRN1, SELL, SERPINA3, SERPINB3, SERPINB4, SERPINB9, SIRPA,
SLC15A2, SLC22A4, SLC25A12, SLC2A10, SLC7A11, SLC7A7, SMCO4, SNAP25, SNAPC1, SNCA, SNCAIP, SOBP, SOD2, SORD, SOX9, SPOCK1, SQSTM1, SRC, SSR3, ST6GALNAC2, STATH, STRA6, SVIL, TBL1XR1, TBX3,
TCN1, TLR5, TMEM268, TNFAIP2, TNFRSF1B, TNFRSF9, TNFSF10, TNXB, TP63, TPD52L1, TRIM29, TSPAN1, TSPAN31, TUBA4A, TUBB2A, UCHL1, UST, VCAN, WFDC2, ZBTB18, ZCCHC24, ZNF185, ZNF652

Down-regulated or lower (239):
A2M, ADAMTS1, ADGRF5, ADGRG6, ADGRL2, ADIRF, AEBP1, ALB, ALDH3A2, ANGPT1, ANOS1, APOH, AREG, ARHGAP29, ATP5ME, BEX1, BGN, BMI1, BTBD3, BTG3, C1QA, C1QB, C2, C4BPA, CA12,
CA2, CADM1, CAMK2N1, CCDC86, CCL20, CCND1, CD163, CD200, CD320, CDC20, CDC45, CDH11, CFI, CIT, CKS2, CLEC11A, CLEC3B, CLIC1, CLIC5, CNPY3, COL4A1, COL6A2, COLEC12, COXFA4L2, CP,
CPE, CPM, CRLF1, CXADR, CXCL2, CXCL9, DBN1, DDAH1, DDX39A, DLC1, DOCK4, DPEP3, DSP, DUSP6, ELOC, ELOVL2, EMP2, ENG, ENPP2, EPCAM, EPS8, EXT1, F13A1, FABP5, FCGR2A,
FCN3, FGFR4, FGG, FLT1, FN1, FRZB, FST, FUS, FUT1, GGCX, GJA1, GMFG, GNA15, GNAI1, GNAS, GSTT1, HMGB1, HNRNPAB, HOMER2, HOXA10, HOXC10, HOXD1, HPGD, HSD17B2, HSPB1,
IFITM3, IGFBP2, IL1RAP, ISYNA1, ITGA4, KDR, KPNA2, KRT18, KRT19, KRT8, LAMA4, LAMB1, LAMP5, LAPTM4B, LGALS3BP, LGR4, LIMCH1, LPCAT1, LRRC15, LSM5, LUM, LY6E, MAGEA3, MAOA, MAPK13,
MCM5, MEA1, MMP9, MPRIP, MRPS2, MTRR, MYO1B, NDNF, NELL2, NETO2, NFATC4, NID1, NID2, NNMT, NOP56, NPTX2, NVL, NXN, OBSL1, ODC1, OLFML3, OPN3, P3H2, PAM16, PAPSS2,
PCDH17, PCNA, PCOLCE, PDGFC, PDZD2, PFKL, PHACTR2, PIEZO2, PLS3, PNKP, PNMA2, PNN, POLR2L, POSTN, PRKCZ, PRRC2A, PTGER3, PTP4A3, PTTG1, RAB40B, RAPGEF5, RARRES2, RCAN2, RGS2, RIPK4,
RNASE1, RNPS1, RRBP1, RTN1, S100A8, SCG2, SCGN, SCML1, SDC2, SELENBP1, SELENOP, SERPINA1, SERPINF1, SERPING1, SFTPA2, SFTPB, SFTPC, SFTPD, SHROOM2, SLC20A1, SLC25A1, SLC35F2, SLC38A2, SLC39A8, SLC3A1,
SLC4A4, SLIT2, SMAD7, SMC4, SNAI2, SORBS3, SOWAHC, SPP1, SPRY1, SPRY4, SRRT, STAT3, TAX1BP3, TENT4A, TGFBR2, THBS1, THBS2, THY1, TIMM13, TIMP1, TIMP2, TIMP3, TMEM100, TMSB15A, TNFRSF21,
TSPAN12, TSPAN13, TSPAN4, TSPAN7, TYMS, U2AF2, UBE2S, UGT2B15, UGT2B17, UPK3B, USP7, VEGFA, VSIG4, XYLT1
